Lucanthone_HS-578T
Homo sapiens, Harmonizome dataset Tahoe Therapeutics Tahoe 100M Perturbation Atlas

Lucanthone perturbation in HS-578T cell line (Tahoe Therapeutics)

Set type: drug perturbation
Association: gene-drug perturbation associations by differential expression of gene following drug perturbation
Measurement: gene expression by RNA-seq

Increased expression (100):
- VEGFA (vascular endothelial growth factor A)
- COL6A3 (collagen type VI alpha 3 chain)
- MYH9 (myosin heavy chain 9)
- SPARC (secreted protein acidic and cysteine rich)
- FNDC3B (fibronectin type III domain containing 3B)
- VCAN (versican)
- TMSB4X (thymosin beta 4 X-linked)
- HSP90AB1 (heat shock protein 90 alpha family class B member 1)
- PLEC (plectin)
- ATP13A3 (ATPase 13A3)
- CCNL1 (cyclin L1)
- SPTBN1 (spectrin beta, non-erythrocytic 1)
- HSP90AA1 (heat shock protein 90 alpha family class A member 1)
- NPM1 (nucleophosmin 1)
- DST (dystonin)
- EEF2 (eukaryotic translation elongation factor 2)
- HNRNPA2B1 (heterogeneous nuclear ribonucleoprotein A2/B1)
- CADM1 (cell adhesion molecule 1)
- POTEF (POTE ankyrin domain family member F)
- SOD2 (superoxide dismutase 2)
- HIVEP2 (HIVEP zinc finger 2)
- PTK2 (protein tyrosine kinase 2)
- PPP1R15A (protein phosphatase 1 regulatory subunit 15A)
- B2M (beta-2-microglobulin)
- NAV2 (neuron navigator 2)
- CXCL8 (C-X-C motif chemokine ligand 8)
- TNIP1 (TNFAIP3 interacting protein 1)
- TRIO (trio Rho guanine nucleotide exchange factor)
- CALD1 (caldesmon 1)
- TTC3 (tetratricopeptide repeat domain 3)
- MSN (moesin)
- HNRNPR (heterogeneous nuclear ribonucleoprotein R)
- SRRM2 (serine/arginine repetitive matrix 2)
- ANTXR2 (ANTXR cell adhesion molecule 2)
- SERPINE1 (serpin family E member 1)
- COL7A1 (collagen type VII alpha 1 chain)
- RPL3 (ribosomal protein L3)
- ADAM9 (ADAM metallopeptidase domain 9)
- TPM3 (tropomyosin 3)
- DNAJC5 (DnaJ heat shock protein family (Hsp40) member C5)
- AXL (AXL receptor tyrosine kinase)
- MACF1 (microtubule actin crosslinking factor 1)
- TNS1 (tensin 1)
- CSDE1 (cold shock domain containing E1)
- GOLGA4 (golgin A4)
- HNRNPA1 (heterogeneous nuclear ribonucleoprotein A1)
- NAV1 (neuron navigator 1)
- AKT3 (AKT serine/threonine kinase 3)
- LUC7L3 (LUC7 like 3 pre-mRNA splicing factor)
- BRD2 (bromodomain containing 2)
- NFE2L1 (NFE2 like bZIP transcription factor 1)
- SMAD3 (SMAD family member 3)
- EHBP1L1 (EH domain binding protein 1 like 1)
- MATR3 (matrin 3)
- ANO6 (anoctamin 6)
- SETD5 (SET domain containing 5)
- MYO10 (myosin X)
- MTSS1 (MTSS I-BAR domain containing 1)
- CYB5R3 (cytochrome b5 reductase 3)
- ITGAV (integrin subunit alpha V)
- DOCK5 (dedicator of cytokinesis 5)
- HNRNPU (heterogeneous nuclear ribonucleoprotein U)
- BNIP3L (BCL2 interacting protein 3 like)
- TPM2 (tropomyosin 2)
- EEF1G (eukaryotic translation elongation factor 1 gamma)
- EIF4G1 (eukaryotic translation initiation factor 4 gamma 1)
- YWHAG (tyrosine 3-monooxygenase/tryptophan 5-monooxygenase activation protein gamma)
- DSTN (destrin, actin depolymerizing factor)
- PNN (pinin, desmosome associated protein)
- RPL4 (ribosomal protein L4)
- EIF4B (eukaryotic translation initiation factor 4B)
- TMF1 (TATA element modulatory factor 1)
- HNRNPM (heterogeneous nuclear ribonucleoprotein M)
- PSD3 (pleckstrin and Sec7 domain containing 3)
- XRCC5 (X-ray repair cross complementing 5)
- ST3GAL1 (ST3 beta-galactoside alpha-2,3-sialyltransferase 1)
- PGM3 (phosphoglucomutase 3)
- PHC3 (polyhomeotic homolog 3)
- SYNCRIP (synaptotagmin binding cytoplasmic RNA interacting protein)
- EHBP1 (EH domain binding protein 1)
- CXCL3 (C-X-C motif chemokine ligand 3)
- HNRNPH1 (heterogeneous nuclear ribonucleoprotein H1)
- FLNA (filamin A)
- TPR (translocated promoter region, nuclear basket protein)
- CENPF (centromere protein F)
- SDC4 (syndecan 4)
- RNF145 (ring finger protein 145)
- COPA (coat protein complex I subunit alpha)
- OPTN (optineurin)
- CALM2 (calmodulin 2)
- NFKBIA (NFKB inhibitor alpha)
- NCOR2 (nuclear receptor corepressor 2)
- VPS13B (vacuolar protein sorting 13 homolog B)
- SMG7 (SMG7 nonsense mediated mRNA decay factor)
- HNRNPA3 (heterogeneous nuclear ribonucleoprotein A3)
- EIF4A2 (eukaryotic translation initiation factor 4A2)
- DENND1A (DENN domain containing 1A)
- CCDC80 (coiled-coil domain containing 80)
- PRKAR1A (protein kinase cAMP-dependent type I regulatory subunit alpha)
- EIF4G2 (eukaryotic translation initiation factor 4 gamma 2)

Decreased expression (100):
- FN1 (fibronectin 1)
- GAPDH (glyceraldehyde-3-phosphate dehydrogenase)
- HSPA5 (heat shock protein family A (Hsp70) member 5)
- NDRG1 (N-myc downstream regulated 1)
- CD44 (CD44 molecule (IN blood group))
- PLOD2 (procollagen-lysine,2-oxoglutarate 5-dioxygenase 2)
- IER3 (immediate early response 3)
- TM4SF1 (transmembrane 4 L six family member 1)
- LTBP1 (latent transforming growth factor beta binding protein 1)
- TGFBI (transforming growth factor beta induced)
- CANX (calnexin)
- FTL (ferritin light chain)
- VIM (vimentin)
- LMAN1 (lectin, mannose binding 1)
- MARCKS (myristoylated alanine rich protein kinase C substrate)
- LOX (lysyl oxidase)
- GNAS (GNAS complex locus)
- ANXA2 (annexin A2)
- UBC (ubiquitin C)
- RPL35A (ribosomal protein L35a)
- RAB2A (RAB2A, member RAS oncogene family)
- PABPC1 (poly(A) binding protein cytoplasmic 1)
- PJA2 (praja ring finger ubiquitin ligase 2)
- MT2A (metallothionein 2A)
- TAPBP (TAP binding protein)
- IL6ST (interleukin 6 cytokine family signal transducer)
- COL1A1 (collagen type I alpha 1 chain)
- ACTG1 (actin gamma 1)
- RRBP1 (ribosome binding protein 1)
- MT1X (metallothionein 1X)
- TPT1 (tumor protein, translationally-controlled 1)
- TUBB (tubulin beta class I)
- ELL2 (elongation factor for RNA polymerase II 2)
- OSMR (oncostatin M receptor)
- IFI6 (interferon alpha inducible protein 6)
- SLC39A14 (solute carrier family 39 member 14)
- NKAIN3 (sodium/potassium transporting ATPase interacting 3)
- TRAM2 (translocation associated membrane protein 2)
- RIGI (RNA sensor RIG-I)
- ERRFI1 (ERBB receptor feedback inhibitor 1)
- LOC112694756 (uncharaterized LOC112694756)
- PRRC1 (proline rich coiled-coil 1)
- ITGA5 (integrin subunit alpha 5)
- JMJD1C (jumonji domain containing 1C)
- MAGI2 (membrane associated guanylate kinase, WW and PDZ domain containing 2)
- POSTN (periostin)
- SCD (stearoyl-CoA desaturase)
- ICAM1 (intercellular adhesion molecule 1)
- EXT1 (exostosin glycosyltransferase 1)
- RABGEF1 (RAB guanine nucleotide exchange factor 1)
- EHD2 (EH domain containing 2)
- UBR5 (ubiquitin protein ligase E3 component n-recognin 5)
- ITGA2 (integrin subunit alpha 2)
- TMEM158 (transmembrane protein 158)
- CLTC (clathrin heavy chain)
- OGA (O-GlcNAcase)
- TAX1BP1 (Tax1 binding protein 1)
- KLF6 (KLF transcription factor 6)
- NALF1 (NALCN channel auxiliary factor 1)
- LGALS1 (galectin 1)
- DPYSL2 (dihydropyrimidinase like 2)
- TRPS1 (transcriptional repressor GATA binding 1)
- SEC31A (SEC31 homolog A, COPII component)
- BSG (basigin (Ok blood group))
- KCTD9 (potassium channel tetramerization domain containing 9)
- RPS24 (ribosomal protein S24)
- GNB1 (G protein subunit beta 1)
- PALLD (palladin, cytoskeletal associated protein)
- TENT4A (terminal nucleotidyltransferase 4A)
- P4HA2 (prolyl 4-hydroxylase subunit alpha 2)
- PXDN (peroxidasin)
- LDHA (lactate dehydrogenase A)
- BBX (BBX high mobility group box domain containing)
- WSB1 (WD repeat and SOCS box containing 1)
- IFIT3 (interferon induced protein with tetratricopeptide repeats 3)
- ZSWIM6 (zinc finger SWIM-type containing 6)
- MORF4L2 (mortality factor 4 like 2)
- HIF1A (hypoxia inducible factor 1 subunit alpha)
- MX2 (MX dynamin like GTPase 2)
- TMSB10 (thymosin beta 10)
- PCNP (PEST proteolytic signal containing nuclear protein)
- PPP2R3A (protein phosphatase 2 regulatory subunit B''alpha)
- SLC25A37 (solute carrier family 25 member 37)
- RNF168 (ring finger protein 168)
- ARFGAP3 (ARF GTPase activating protein 3)
- EGR1 (early growth response 1)
- IFITM3 (interferon induced transmembrane protein 3)
- PDIA3 (protein disulfide isomerase family A member 3)
- RPLP0 (ribosomal protein lateral stalk subunit P0)
- PARP8 (poly(ADP-ribose) polymerase family member 8)
- SELENOF (selenoprotein F)
- ZFR (zinc finger RNA binding protein)
- SERPINE2 (serpin family E member 2)
- ARF1 (ARF GTPase 1)
- LTN1 (listerin E3 ubiquitin protein ligase 1)
- SLC38A2 (solute carrier family 38 member 2)
- FOXJ3 (forkhead box J3)
- ADAM12 (ADAM metallopeptidase domain 12)
- CAVIN1 (caveolae associated protein 1)
- KDM3A (lysine demethylase 3A)
